Organism: Homo sapiens
Source: Enrichr library Gene Perturbations from GEO
Set type: genes differentially expressed after knockdown, knockout, mutation or overexpression of the named gene
Resource: http://www.ncbi.nlm.nih.gov/geo/

Up-regulated or higher (292):
ACTB, ACTG1, ACTN1, ADM, AIM2, AK4, AKAP12, ALDH1A3, ALDOC, ANXA1, APLP2, ARPC2, ART3, ATOX1, ATP1B3, ATRAID, BAG3, BCL2A1, BIRC2, BLOC1S5, BNIP3, BNIP3L, BTG1, BUB1B, BZW1,
CADM1, CALU, CARHSP1, CAV1, CCDC90B, CCNG1, CD58, CD59, CDCP1, CDH19, CDIPT, CDK2AP1, CEMIP, CEMIP2, CHRDL1, CKAP4, CLEC2B, CMTM6, COL4A1, COL4A2, COPB2, COTL1, COX7C, CPN1, CREB3L2,
CSPG4, CTNNA1, CTNNB1, CTSB, CYB5R3, DARS1, DDIT4, DSTN, DUSP14, DUSP6, DYNLT3, EDF1, EEF1G, EHBP1, EIF3L, EIF4A2, EIF4EBP1, EMP1, EMP2, FABP5, FAM162A, FAM3C, FAU, FIBP, FKBP9,
FLRT3, FNDC3B, FSCN1, FXYD3, FXYD5, GABARAP, GANAB, GBE1, GNAS, GNG11, GNG12, GRAMD1B, GSTM3, H3P6, H4C3, HDGF, HEG1, HEXB, HMGA1, HMGA2, HMGCR, HNRNPA1P10, HOXB2, HOXC6, HPCAL1,
HPRT1, HSP90B1, HTRA1, IER3, IFNGR2, IGF2BP3, IGFBP3, IL13RA2, INHBA, ITGA5, ITGB5, ITIH5, ITM2B, ITM2C, ITPRID2, JAK1, KCNN4, KDM3A, KIFAP3, KTN1, KYNU, LAPTM4A, LDHA, LEF1, LGALS1,
LIF, LINC00623, LOC100505584, LPL, MAGED1, MAPK6, MARCKSL1, MCL1, MEA1, METTL9, MGAT5, MGP, MIA, MIF, MLLT11, MORF4L1, MORF4L2, MRPL17, MSN, MT1F, MT1G, MT1H, MT1HL1, MT1X, MT2A,
MYH10, MYL6B, NBPF10, NBPF15, NDRG1, NEK7, NES, NOMO2, NOTCH2, NOTCH2NLA, NR4A2, NREP, NRIP3, NT5E, OLFML3, P4HA1, P4HA2, P4HB, PABPC3, PALLD, PAM, PAPSS2, PCOLCE, PDIA4, PDIA6,
PDLIM4, PFDN2, PFDN5, PFN2, PGAM1, PGK1, PGM1, PHC2, PIH1D1, PITPNC1, PLAT, PLAUR, PLOD2, PLOD3, PMP22, PON2, PPT1, PRDX4, PRDX6, PRKAR1A, PRMT1, PRNP, PRSS23, PSME2, PTTG1,
RAB13, RAP1B, RBMS1, RBPJ, RBX1, RCN1, RCN2, REXO2, RHOC, ROBO1, RPA3, RPL10A, RPL12, RPL24, RPL3, RPL30, RPL34, RPL36A, RPL4, RPLP0P6, RPN2, RPS24, RPS27L, RPS4X, RPS5,
RRAGA, RSL24D1, RTN4, RUVBL2, S100A10, S100A6, SCRG1, SEC31B, SEC61G, SEL1L3, SERF2, SERPINA3, SERPINE2, SH2B3, SH3BGRL3, SH3BP5, SLC20A1, SLC25A36, SLC26A2, SLC35G2, SLC5A3, SMAGP, SMURF2, SNRPB2, SNRPD2,
SPARC, SPATS2L, SPCS1, SPRY1, SPRY4, SRI, SRP14, SRPX, SSR1, ST3GAL5, STK32B, TAC1, TAF10, TAGLN2, TBC1D9, TENT5A, TGFBI, THBS1, TIMP1, TM4SF1, TMEM158, TMEM59, TNFRSF12A, TOP1, TOP2A,
TPI1, TRIOBP, TRMT112, TSC22D1, TSPAN13, TUBA1A, TUBB6, UBL5, UFC1, VIM, VKORC1, VWA5A, WDR26, WWTR1, XYLT1, ZBTB38, ZCCHC24

Down-regulated or lower (308):
C5orf15, CYCS, SORD, SRSF3, RAB38, ANP32B, IFITM2, COX5A, NME1-NME2, ATP5MJ, NPM1, COX6C, LIMA1, NDUFS3, RPL41, TNPO1, PHACTR1, SLC25A5, ATP5MG, PHB2, IFITM3, AKIRIN1, TRMT5, CSTB, BAMBI,
AIFM1, LYSET, PPIA, ATP5PB, NIPSNAP2, BTBD1, MITF, RPL9, PSMA6, COMMD8, PBK, YWHAQ, IER5, TMED10, S100B, CCN3, HIGD2A, AP2S1, CYC1, ATP5F1B, SETP4, SERINC5, NDUFA6, ATP6V1E1, RBM3,
ARPC5L, ATP5F1C, VBP1, SRM, PRAME, LSM6, CS, LGALS3BP, HNRNPAB, IMP4, POM121C, VPS35, HMGN2, CTSA, MEAF6, GOT2, NQO2, TPT1, GALE, C1D, ATP5MC3, SNRPC, POP5, RRM2, HSPA9,
UPP1, PPA1, STRA13, IDH3A, NDUFB5, YARS1, STX3, ID3, MRPL16, COX8A, NIPA2, IMMT, UQCR10, ECM1, ADGRG1, TBC1D16, HSP90AA1, COX4I1, LRRC47, RDH14, QDPR, DKC1, UQCRH, MRTO4, BZW2,
NDUFB3, NDUFA5, TRIM37, CAPN3, UQCRFS1, HLA-DRA, ATP5PD, EIF3K, AURKAIP1, NIP7, TIMM13, GPI, GDF15, H2AZ1, NOP16, CANX, NDUFB1, SSX2B, NDUFC1, PPP1R14B, SRSF2, TOMM22, GTF3A, COQ9, TFRC,
SET, MRPS30, C1QBP, DDX5, WDR82, CFAP20, DDX39A, MRPL34, DCT, HIGD1A, CYB5R2, LITAF, YWHAB, MRPL15, PSAP, CTSC, AP1S2, ATP5MC1, SDCBP, TXN2, HDAC1, COX6A1, MYL6, SLC25A3, TRIB2,
UQCRB, KPNB1, NOP56, RRS1, NDUFA1, MAGEA3, GARS1, XPO1, GPNMB, PEBP1, NDUFV1, POLR1D, CNBP, SLC43A3, RPL21, TRAP1, COX6B1, TXNRD1, EIF4A1, TMX2, NDUFA3, MRPS34, HSPA8, TOMM7, PYGB,
KAT2B, TFAM, PIR, MDH2, NSA2, GHITM, IRS2, MTCH1, MTHFD2, PLSCR1, GLRX5, NUCLEOLIN, MTCH2, CCT2, AIMP2, NARS1, HEBP1, MRPL35, NUP50, VDAC1, COX7A2, MAGEA6, COX7A2L, EI24, SLC7A5,
FTH1, NUP43, MDH1, MCM3, RRAGD, BOLA2, EEF1A1, LMNB2, UQCRC2, ARL8B, HSPA5, RAN, UQCRC1, FASTKD1, RPS3A, DLD, C11orf58, SPHK1, MYC, ADI1, ACADM, CLUH, PMEL, LGALS3, LDHB,
NDUFS2, IDH1, CCT5, CTSL, COX7B, CORO1C, SHTN1, QARS, POLR3K, FTH1P5, SHLD2, TYMS, TMBIM6, HSPD1, CMC2, RPS8, TGDS, COX5B, HSPE1, TIMP3, NDUFB4, FTL, ATP1B1, SLC25A6, VDAC2,
NAV2, GOT1, NDUFA8, B4GALT5, CIAPIN1, PDHA1, H3-3B, DAZAP2, DCPH1, ATP5F1A, RAB5IF, TIMM10, ATP5ME, NGRN, ATP1A1, GABARAPL2, NOLC1, NDUFAB1, MRPS18B, CAPZA1, ALDH9A1, ARPC1B, EEF1B2, MRPL58, NDUFS5,
TIMM17A, MTIF2, CD63, PPIF, JTB, CISD1, SUCLG1, TALDO1, NQO1, RPS3, GNPDA1, SLC30A1, TBCA, SLC25A4, TIMCC, GGCT, DNAJA1, LRPPRC, NDUFAF4, APIP, DDX1, HLA-DRB5, ATP5PO, ATP5MF, ADAR,
PLP1, COXFA4, POP4, SEC11A, IL24, ATP6V1A, LPXN, MXI1

Set: PPARGC1A KD human GSE36879 sample 2868
Study: GSE36879
